NLRP3
Homo sapiens, Harmonizome dataset LINCS L1000 CMAP CRISPR Knockout Consensus Signatures

NLR family, pyrin domain containing 3. This gene encodes a pyrin-like protein containing a pyrin domain, a nucleotide-binding site (NBS) domain, and a leucine-rich repeat (LRR) motif. This protein interacts with the apoptosis-associated speck-like protein PYCARD/ASC, which contains a caspase recruitment domain, and is a member of the NALP3 inflammasome complex. This complex functions as an upstream activator of NF-kappaB signaling, and it plays a role in the regulation of inflammation, the immune response, and apoptosis. Mutations in this gene are associated with familial cold autoinflammatory syndrome (FCAS), Muckle-Wells syndrome (MWS), chronic infantile neurological cutaneous and articular (CINCA) syndrome, and neonatal-onset multisystem inflammatory disease (NOMID). Multiple alternatively spliced transcript variants encoding distinct isoforms have been identified for this gene. Alternative 5' UTR structures are suggested by available data; however, insufficient evidence is available to determine if all of the represented 5' UTR splice patterns are biologically valid. [provided by RefSeq, Oct 2008] (NCBI Entrez Gene Database, 114548)

Link: https://ncbi.nlm.nih.gov/gene/114548
Set type: gene perturbation
Association: gene-gene associations by differential expression of gene A following perturbation of gene B
Measurement: gene expression by L1000 assay

Increased expression (250):
SPRED2, RPS4Y1, AKAP8, APOD, NFATC3, EIF1AY, MAP7, KDM5D, CXCL14, ADGRF5, PIP, XPO7, ADIRF, COL4A5, PTK2, KRT14, MID1, DDX3Y, FRZB, DEGS1, SYNM, MET, LPCAT1, HOXC10, TP63,
ADGRG2, NVL, RGS5, TGFBR3, JPT2, ZDHHC6, PIK3C2B, MYH11, ARHGEF10, COL4A6, COL4A3, MAF, TACC2, NAV2, SCGB1A1, ASS1, SLCO3A1, PROM1, PAPSS2, DOCK9, LIMCH1, PLXNA1, WIF1, SEPTIN10, NOTCH2NLA,
PDE4B, HMBOX1, FKBP9, DYNLL1, HCRT, CAV1, SCGB2A2, GOLGA8H, ACSL5, PRTN3, ZMYND8, TGFB3, DKFZP586I1420, PHIP, SPRY4, RPL10, CHRDL1, SIK1, S100A11, HIP1, PNN, SETBP1, SH3BP4, RAPGEF2, PCSK5,
LGR4, RAPGEF5, ANOS1, MBD1, NDNF, TPPP3, CYP26B1, CAV2, TNFRSF10B, PTN, JAG1, MYBPC1, NFASC, FERMT1, VWF, DIPK1A, PELI1, SASH1, MCAM, PKD1P1, HSPB8, ZBTB20, CNOT4, ZNF160, NKX2-2,
AGPAT5, SKP2, RABEP2, SLAMF1, AGR2, CXADR, MYOF, COPA, TENT4A, SPG7, RASIP1, RBM26, TTN, PTCH1, MTUS1, PERP, RUNX3, PDE4D, SLC12A2, MGLL, DSC1, TBX3, PLCB3, NOTCH3, SCUBE2,
PTPRZ1, UNC13B, CXCL5, LPAR1, ATP8B1, AK1, ITPRID2, PRRC2C, SH3YL1, FHIP2B, ELN, BCAT2, AKR1C2, ABCG1, PTPN13, TNNI2, AKR1C1, TSPAN13, APOLD1, SRRT, ANGPT2, MELK, GNAI1, CDH5, CH25H,
DLG5, ATP1A2, COL21A1, DKK2, SEMA6A, SPOCK2, CACNA2D2, PLCE1, RND3, MYO1B, AZU1, TULP3, ALOX15B, CACNA1D, ACKR1, PTPRN2, CYP2B6, ITPR3, BTBD3, NPIPA1, IRAK1, WWC3, CEMIP2, SRSF6, SYT17,
MAOB, COL4A1, STAT3, SFTPB, RXRA, IL27RA, LAMC2, SLC39A6, PSMD11, SPATA20, SEC16A, SYBU, NCOA6, HAUS2, RTN2, PROS1, ABCC4, FOXJ3, DUOX1, CARD10, TNKS, PPFIA1, UBR4, SIGMAR1, REEP1,
ADAR, RBPMS, CTBP2, TRIM29, FASN, ZNF638, TXLNA, AKR1B1, NSD2, SLC20A1, SETD5, CALML5, COL4A2, LONP2, PDLIM1, KCNJ15, ITIH5, PLA1A, RGCC, DLX5, RPRD2, PNISR, BCL7B, ZC3HAV1, AGAP1,
SEC14L1, AMIGO2, PRKD2, RET, IER5, SCGB1D2, POF1B, XCL1, COL17A1, PRC1, USP9Y, MICALL2, FAR2, AQP3, WFS1, SPEN, PDZD8, FAM193A, FBXW12, RFTN1, OLFM1, SORBS3, BTG3, SEPTIN2, FYN

Decreased expression (250):
SSBP2, EIF5A, PLBD1, XIC, PITX1, WDR7, PCP4, GLIPR1, ATP6V1D, PI3, SELL, S100A9, RGS4, LEF1, MAL, CCNA1, RRS1, LCN2, IQGAP2, ADM, GLUL, RNASE6, CAPG, PLOD2, PITX3,
SYNGR3, MAFB, TMEM158, PDZK1IP1, BMP4, FCN1, IGFBP5, FGL2, HERPUD1, LOX, TXNL1, CFI, RRAGA, HHEX, CHI3L1, LY96, CST3, CHKB, AK4, LRIF1, MZB1, CYP1B1, MMP9, RAD23B, POU2AF1,
H2AC6, CYBB, NIBAN1, CTSB, TNFSF4, AKAP12, SNCA, RGS10, LTF, NRGN, OLFM4, TCL1A, FGG, IGFBP2, FHIT, VCAN, NCAM1, CAPZA2, PEG3, NMU, H1-2, DDR2, LSP1, BLVRB, H2AC25,
CLDN7, RIPOR2, GLOD4, FAM171A1, NHERF1, ATP5MJ, PSAP, SERPINB9, RNF130, IL7R, SERPINF1, LGALS2, BEX4, AIF1, HACD1, GATM, TUBA1A, ITGAE, DPYD, PHLDA1, ENO2, FYB1, AP1S2, S100A12, IFI30,
FKBP1B, GABRP, HCK, LMNB1, PRKAR2B, TNIP1, RASGRP1, IFITM1, HLA-DQA1, DNTT, MPP1, NFE2, MUC5B, EVI2A, APOBEC3B, TNFSF13, UCHL1, REG1A, TNFAIP8, SMC1A, GM2A, S100A7, GNAS, TUBB2A, CLDN10,
POLR2D, DNAJB9, LST1, ARHGAP26, TBC1D9, ACTR3, GOLGA7, ALB, STK38L, CD52, BLNK, PRKACB, LILRA2, CD86, MT1G, H1-10, DUOX2, CPQ, FPR1, GCHFR, TFF1, IGSF6, MCUB, PNMA1, STX8,
PFDN6, MUC5AC, NDN, SERPINB1, ARRB2, ANPEP, MT1H, LY86, PLIN2, ARL6IP5, CD48, ANXA6, TNNT1, FAM162A, CLEC7A, MS4A6A, AMD1, SPTSSA, CPVL, SLPI, GBE1, CHPT1, SERPINE2, SH3TC1, TFPI2,
KRT15, LGALS13, CPE, JCHAIN, TREM1, SCN3A, CDH2, SINHCAF, MAT2B, COMMD10, EIF1B, H1-0, GSTO1, UBE2E1, MT1X, APOBEC3G, LYRM4, CDH3, EPHX1, HP, RNF167, MRPL40, LAMTOR3, PLAUR, MT1HL1,
GJA1, GPX1, RGS2, LSM1, ACTN1, B3GNT2, EAPP, ADORA2B, IMPA2, ATF3, POLR1D, CD53, SRPX2, ZNF277, DIRAS3, PDP1, MS4A1, CLEC4A, GUK1, NDUFS4, COPS4, RHOB, GTPBP8, MT2A, TPD52L1,
WASHC4, PRMT1, MBD2, CD9, VAMP5, EIF2S3, ZBTB10, MT1E, KLF2, NPC2, H2AC14, SST, RUBCNL, LCP1, MYL12A, TNFSF10, TFPI, RPL26L1, TSPAN5, HILPDA, LYN, MMP12, ISOC2, TMEM126B, TMEM14B
